# valproic acid-433

Organism: Homo sapiens
Source: Harmonizome dataset CMAP Signatures of Differentially Expressed Genes for Small Molecules
Set type: small molecule perturbation
Association: gene-small molecule associations by differential expression of gene following small molecule perturbation
Measurement: gene expression by microarray

Increased expression (99):
- BMP7 (bone morphogenetic protein 7)
- LIM2 (lens intrinsic membrane protein 2)
- KLK7 (kallikrein related peptidase 7)
- PPAT (phosphoribosyl pyrophosphate amidotransferase)
- CHST3 (carbohydrate sulfotransferase 3)
- PTPRA (protein tyrosine phosphatase receptor type A)
- ELOVL6 (ELOVL fatty acid elongase 6)
- PAQR3 (progestin and adipoQ receptor family member 3)
- YIPF1 (Yip1 domain family member 1)
- CSH2 (chorionic somatomammotropin hormone 2)
- FHL3 (four and a half LIM domains 3)
- KIFC1 (kinesin family member C1)
- HMGN5 (high mobility group nucleosome binding domain 5)
- LMF1 (lipase maturation factor 1)
- CYLD (CYLD lysine 63 deubiquitinase)
- GUCY1B1 (guanylate cyclase 1 soluble subunit beta 1)
- LINC01558 (long intergenic non-protein coding RNA 1558)
- SH2B2 (SH2B adaptor protein 2)
- FER (FER tyrosine kinase)
- BTG3 (BTG anti-proliferation factor 3)
- SDHB (succinate dehydrogenase complex iron sulfur subunit B)
- TMEM80 (transmembrane protein 80)
- DMXL2 (Dmx like 2)
- MITF (melanocyte inducing transcription factor)
- IL19 (interleukin 19)
- DND1 (DND microRNA-mediated repression inhibitor 1)
- DHRS9 (dehydrogenase/reductase 9)
- ABCC3 (ATP binding cassette subfamily C member 3)
- GMPR (guanosine monophosphate reductase)
- KRT85 (keratin 85)
- CEACAM5 (CEA cell adhesion molecule 5)
- SPART (spartin)
- TNIK (TRAF2 and NCK interacting kinase)
- ASAP3 (ArfGAP with SH3 domain, ankyrin repeat and PH domain 3)
- ANAPC2 (anaphase promoting complex subunit 2)
- ARVCF (ARVCF delta catenin family member)
- MSRB1 (methionine sulfoxide reductase B1)
- IDH3G (isocitrate dehydrogenase (NAD(+)) 3 non-catalytic subunit gamma)
- RNF24 (ring finger protein 24)
- CNR1 (cannabinoid receptor 1)
- ARSA (arylsulfatase A)
- DPYSL4 (dihydropyrimidinase like 4)
- LYPD3 (LY6/PLAUR domain containing 3)
- TPST2 (tyrosylprotein sulfotransferase 2)
- SPDEF (SAM pointed domain containing ETS transcription factor)
- GNA11 (G protein subunit alpha 11)
- SFTPC (surfactant protein C)
- NDRG2 (NDRG family member 2)
- PIK3IP1 (phosphoinositide-3-kinase interacting protein 1)
- DIPK1A (divergent protein kinase domain 1A)
- C2CD2L (C2CD2 like)
- EGR1 (early growth response 1)
- MTSS1 (MTSS I-BAR domain containing 1)
- CYP27B1 (cytochrome P450 family 27 subfamily B member 1)
- PLBD1 (phospholipase B domain containing 1)
- SSTR4 (somatostatin receptor 4)
- VENTX (VENT homeobox)
- ACAN (aggrecan)
- KDM7A (lysine demethylase 7A)
- RAB29 (RAB29, member RAS oncogene family)
- MIS12 (MIS12 kinetochore complex component)
- STX7 (syntaxin 7)
- SLC13A3 (solute carrier family 13 member 3)
- UBE4B (ubiquitination factor E4B)
- NFATC4 (nuclear factor of activated T cells 4)
- GTF2A1 (general transcription factor IIA subunit 1)
- CHST7 (carbohydrate sulfotransferase 7)
- PRB1 (proline rich protein BstNI subfamily 1)
- EPOR (erythropoietin receptor)
- SLC36A1 (solute carrier family 36 member 1)
- PCSK7 (proprotein convertase subtilisin/kexin type 7)
- ARPC4 (actin related protein 2/3 complex subunit 4)
- KCNS1 (potassium voltage-gated channel modifier subfamily S member 1)
- MAOA (monoamine oxidase A)
- TTR (transthyretin)
- TSC22D4 (TSC22 domain family member 4)
- CHN2 (chimerin 2)
- BCKDHA (branched chain keto acid dehydrogenase E1 subunit alpha)
- CACNB1 (calcium voltage-gated channel auxiliary subunit beta 1)
- MYO9A (myosin IXA)
- MRM1 (mitochondrial rRNA methyltransferase 1)
- DMAC2 (distal membrane arm assembly component 2)
- LIMK2 (LIM domain kinase 2)
- PNRC1 (proline rich nuclear receptor coactivator 1)
- HHLA1 (HHLA1 neighbor of OC90)
- CCP110 (centriolar coiled-coil protein 110)
- KLK12 (kallikrein related peptidase 12)
- RAB33B (RAB33B, member RAS oncogene family)
- TCIRG1 (T cell immune regulator 1, ATPase H+ transporting V0 subunit a3)
- RAPGEF6 (Rap guanine nucleotide exchange factor 6)
- CALD1 (caldesmon 1)
- PRKCA (protein kinase C alpha)
- LZTS1 (leucine zipper tumor suppressor 1)
- CXCR4 (C-X-C motif chemokine receptor 4)
- STC1 (stanniocalcin 1)
- PRRC2B (proline rich coiled-coil 2B)
- PHF21A (PHD finger protein 21A)
- LINC00652 (long independently transcribed non-coding RNA 652)
- HIVEP3 (HIVEP zinc finger 3)

Decreased expression (98):
- ABHD18 (abhydrolase domain containing 18)
- ANKRD36B (ankyrin repeat domain 36B)
- ASPSCR1 (ASPSCR1 tether for SLC2A4, UBX domain containing)
- AVPR1B (arginine vasopressin receptor 1B)
- B4GALNT1 (beta-1,4-N-acetyl-galactosaminyltransferase 1)
- BATF3 (basic leucine zipper ATF-like transcription factor 3)
- BCAR3 (BCAR3 adaptor protein, NSP family member)
- BCL7A (BAF chromatin remodeling complex subunit BCL7A)
- BTBD2 (BTB domain containing 2)
- C2CD5 (C2 calcium dependent domain containing 5)
- CA5BP1 (carbonic anhydrase 5B pseudogene 1)
- CAMK4 (calcium/calmodulin dependent protein kinase IV)
- CCDC71 (coiled-coil domain containing 71)
- CCDC85C (coiled-coil domain containing 85C)
- CCNL2 (cyclin L2)
- COMMD8 (COMM domain containing 8)
- CUEDC1 (CUE domain containing 1)
- DCPS (decapping enzyme, scavenger)
- DEAF1 (DEAF1 transcription factor)
- DEF6 (DEF6 guanine nucleotide exchange factor)
- DNAJB2 (DnaJ heat shock protein family (Hsp40) member B2)
- DYRK4 (dual specificity tyrosine phosphorylation regulated kinase 4)
- EDEM2 (ER degradation enhancing alpha-mannosidase like protein 2)
- ENO3 (enolase 3)
- EPX (eosinophil peroxidase)
- EVPL (envoplakin)
- FASTKD3 (FASTK mitochondrial RNA regulator 3)
- FKBP6 (FKBP prolyl isomerase family member 6 (inactive))
- FZD8 (frizzled class receptor 8)
- GBX2 (gastrulation brain homeobox 2)
- GLMN (glomulin)
- HAS2 (hyaluronan synthase 2)
- HCG9 (HLA complex group 9)
- IL36RN (interleukin 36 receptor antagonist)
- IL4R (interleukin 4 receptor)
- INHBB (inhibin subunit beta B)
- INPP5E (inositol polyphosphate-5-phosphatase E)
- JAM3 (junctional adhesion molecule 3)
- KEAP1 (kelch like ECH associated protein 1)
- KIR2DL3 (killer cell immunoglobulin like receptor, two Ig domains and long cytoplasmic tail 3)
- KIR2DL5A (killer cell immunoglobulin like receptor, two Ig domains and long cytoplasmic tail 5A)
- KIR2DS1 (killer cell immunoglobulin like receptor, two Ig domains and short cytoplasmic tail 1)
- KMT5B (lysine methyltransferase 5B)
- LSM6 (LSM6 homolog, U6 small nuclear RNA and mRNA degradation associated)
- LYRM2 (LYR motif containing 2)
- MEGF6 (multiple EGF like domains 6)
- MEPCE (methylphosphate capping enzyme)
- MFHAS1 (multifunctional ROCO family signaling regulator 1)
- MMP17 (matrix metallopeptidase 17)
- MRPL12 (mitochondrial ribosomal protein L12)
- MYOC (myocilin)
- NHERF2 (NHERF family PDZ scaffold protein 2)
- NIPA2 (NIPA magnesium transporter 2)
- NMI (N-myc and STAT interactor)
- NPTX1 (neuronal pentraxin 1)
- NUDT11 (nudix hydrolase 11)
- OLFML1 (olfactomedin like 1)
- OR10H3 (olfactory receptor family 10 subfamily H member 3)
- P2RY2 (purinergic receptor P2Y2)
- PADI1 (peptidyl arginine deiminase 1)
- PCNP (PEST proteolytic signal containing nuclear protein)
- PFAS (phosphoribosylformylglycinamidine synthase)
- PISD (phosphatidylserine decarboxylase)
- PNMA3 (PNMA family member 3)
- PRKCE (protein kinase C epsilon)
- PTOV1 (PTOV1 extended AT-hook containing adaptor protein)
- PTX3 (pentraxin 3)
- REXO4 (RNA exonuclease 4)
- RFWD3 (ring finger and WD repeat domain 3)
- RIN2 (Ras and Rab interactor 2)
- SALL2 (spalt like transcription factor 2)
- SIRAL2 (SIR2 antiphage like 2)
- SLC1A5 (solute carrier family 1 member 5)
- SLC28A1 (solute carrier family 28 member 1)
- SLC35H1 (solute carrier family 35 member H1)
- SLC68A1 (solute carrier family 68 member 1)
- SPAG4 (sperm associated antigen 4)
- STAB2 (stabilin 2)
- TACC3 (transforming acidic coiled-coil containing protein 3)
- TAF1A (TATA-box binding protein associated factor, RNA polymerase I subunit A)
- TBX3 (T-box transcription factor 3)
- THSD4 (thrombospondin type 1 domain containing 4)
- TKFC (triokinase and FMN cyclase)
- TLN1 (talin 1)
- TLR5 (toll like receptor 5)
- TMEM168 (transmembrane protein 168)
- TMEM185B (transmembrane protein 185B)
- TNFRSF12A (TNF receptor superfamily member 12A)
- TNS4 (tensin 4)
- TOE1 (target of EGR1, exonuclease)
- UBQLN4 (ubiquilin 4)
- VEGFC (vascular endothelial growth factor C)
- WDR13 (WD repeat domain 13)
- ZC3H7A (zinc finger CCCH-type containing 7A)
- ZFR2 (zinc finger RNA binding protein 2)
- ZNF302 (zinc finger protein 302)
- ZNF358 (zinc finger protein 358)
- ZNF580 (zinc finger protein 580)
